# FQI-2

Organism: Homo sapiens
Source: Enrichr library LINCS L1000 Chem Pert Consensus Sigs
Set type: genes differentially expressed after treatment with a drug or compound
Resource: https://maayanlab.cloud/sigcom-lincs/#/Download

Up-regulated or higher (242):
ABCG1, ACTN1, ACTN4, ADCY7, ALCAM, ALOX5AP, ANOS1, ANXA3, ARHGAP45, ARHGEF10, ATP5IF1, AURKA, AVEN, BAX, BCAT1, BICD2, BIK, BRD8, C1QB, CAPN2, CASP10, CAV1, CAVIN1, CCL20, CCN1,
CCN2, CCNB1, CCNB2, CD14, CD53, CDKN1A, CENPE, CFTR, CLASRP, CLDN8, CLIC5, COL18A1, COL4A5, COL9A2, COMP, CP, CRISP3, CUX2, CXCL1, CXCL2, CXCL3, CXCL8, DDX10, DDX3Y, DHCR24,
DIRAS3, DLC1, DLGAP5, DUSP7, DVL1, EBAG9, EBNA1BP2, ECI2, ECPAS, EGR1, EMP3, EPCAM, EPHA2, EPHB2, FABP6, FAM171A1, FAM50A, FASTKD1, FCGBP, FDXR, FLNA, FOLR1, FOXD1, FSTL1, FTSJ1,
FXYD5, FZD5, GADD45A, GAL, GALC, GALNT2, GALNT3, GAS2L1, GAS6, GATA6, GATAD2A, GLIPR1, GNA11, GOLIM4, HMG20B, HOMER1, HOXB2, HOXB6, HRAS, HSP90AA1, HSP90AB1, HSPA8, HSPA9, HSPD1, HSPE1,
ID2, INHBB, IRS1, ITGA6, ITGB2, ITGB5, JCHAIN, JUN, KAZN, KCTD12, KHSRP, KIF13B, KIF14, KIF20A, KLHL21, KLK10, KLK11, KPNA2, L1TD1, LAMC2, LAPTM4B, LARP1, LARS2, LASP1, LCN2,
LEFTY1, LOXL2, LRRC59, LSS, LTBP2, MAPKAPK2, MFAP3L, MFSD12, MICAL2, MMP9, MOK, MRPL12, MSLN, MT1E, MT1F, MT1G, MT1H, MT1HL1, MT1M, MT1X, MTIF2, MYC, MYO5A, NDC80, NELL2,
NNMT, NOSIP, NOTCH1, NPTX2, NRIP3, NTAN1, NXF3, NXN, OLFM4, OSBPL3, OXTR, PABPC4, PAK4, PARP8, PCCA, PDE4A, PFDN4, PIEZO1, PLK1, PLK2, PMEPA1, PODXL, POSTN, PROM1, PSMD9,
PTTG1IP, PUF60, PWWP3A, RAB8A, REXO2, RFTN1, RGS1, RGS10, RGS2, RNASET2, RNF19B, RPL26L1, RPS27L, RPS6KA1, RPS6KA2, RUBCNL, RUNX3, RXYLT1, SATB2, SDC2, SDC3, SEC62, SELPLG, SERPINA5, SERPINE1,
SESN1, SFPQ, SH2B3, SHB, SIK1, SLAMF7, SLC20A1, SLC34A2, SLC35F2, SLC39A8, SLC9D1, SMAD6, SPAG5, SPON1, SPR, SSB, ST6GAL1, STEAP3, SUMO3, TAGLN, TBC1D8, TBCB, TEAD4, TGFB1, TGFBI,
TMEM204, TMEM50A, TPM1, TPM4, TRAPPC3, U2AF1, UBE2S, USP7, VAMP8, VSIG4, WWC1, WWC2, WWP2, XPO7, YTHDF1, ZBTB24, ZDHHC7

Down-regulated or lower (246):
ABCB6, ABCC2, ABLIM1, ACO1, ADIPOQ, ADM, AHR, AKAP9, AKR1B10, AKR1C1, AKR1C2, AKR1C3, AKR7A2, ALDH1A1, ALDH3A1, ALDH6A1, ANG, AQP1, ASF1B, ASPH, ATAD2, ATP1B1, ATP6V1E1, AURKB, BACH1,
BACH2, BET1, BEX4, C1S, CA9, CAMK2N1, CBX5, CCL19, CCNE2, CCNF, CCNG2, CD200, CD52, CD58, CDC37L1, CDC45, CDK1, CEACAM6, CHEK2, CLIP3, COBLL1, COG5, COL1A2, COL6A3, COPA,
CPD, CPNE1, CPS1, CRCT1, CRNKL1, CRYL1, CSTA, CTSA, CXCL10, CXCL9, CYB5A, CYP4F3, DCLRE1C, DDIT3, DDX60, DEPP1, DGKD, DNAJB1, DNAJB9, DTL, DUSP11, EEF1AKMT3, EGFL6, EIF5A, EIF6,
EPS8, ERGIC3, F5, FEN1, FHL1, FIS1, FN1, FXYD3, GINS1, GNG11, GNPDA1, GPRASP1, GPX2, GSTA4, GSTT1, GUCY1A1, GULP1, HBP1, HELLS, HERPUD1, HILPDA, HK2, HMGA2, HOPX, HPGD,
HSPA1A, IDH1, IDH2, IFI6, IFITM1, IFNGR1, IGFBP2, IGFBP5, IL1RN, IMPA2, INSIG1, ITGA7, KANK1, KCNE4, KCNJ2, KRT13, LAMTOR3, LGALS3BP, LRRC17, LYST, LYZ, MAGED1, MAGT1, MANSC1, MAPK1,
MCM2, MCM6, MDK, MELK, MEOX2, MGP, MLLT11, MME, MPZL2, MSMB, MSMO1, MTHFD2, MYH10, NAMPT, NID2, NPY, NQO1, NREP, NT5C2, NUSAP1, OAT, OSER1, PAX5, PCLAF, PCNA,
PCP4, PDIA4, PEG10, PGD, PGM1, PHGDH, PHKA2, PLCXD1, PLIN1, PLIN2, PLPP3, PLTP, PON3, PPARG, PSIP1, PSMB9, PTGIS, RAB25, RAB5IF, RAD1, RAD51AP1, RASGRP1, RCBTB2, RFC2, RGS17,
RHOBTB1, ROBO1, RPN2, RRM1, RRM2, S100A7, SCAND1, SDC4, SERPINB2, SFN, SFRP1, SIAH2, SLC16A4, SLC17A3, SMAD1, SMPDL3A, SNAP25, SPRR1A, SPRR1B, SPRR2B, SPRR3, STAT1, STEAP1, STK39, STMN2,
SULF1, SVIL, SYT1, SYT11, TBX3, TCEAL1, TF, TFPI2, THBS2, TM4SF1, TMED10, TMEM45A, TOMM70, TOP2A, TOPBP1, TPD52L1, TREM1, TRIB1, TRIB3, TRIM16, TRIM2, TSPAN5, TST, TTC17, TTN,
TYMS, UBE2A, UBE2C, UBE2D1, UBQLN2, UCHL1, UCP2, UGP2, VCAM1, VEGFA, VPS72, WEE1, WNT5A, WWTR1, ZBTB35, ZNF160, ZNF721, ZNF93, ZSCAN18, ZSWIM8, ZWINT
